Organism: Homo sapiens
Source: Harmonizome dataset DeepCoverMOA Drug Mechanisms of Action
Set type: drug perturbation
Association: gene-small molecule associations by differential expression of gene following small molecule perturbation
Measurement: protein expression by mass spectrometry

High expression (100):
- NDFIP1 (Nedd4 family interacting protein 1)
- APOB (apolipoprotein B)
- HMGCR (3-hydroxy-3-methylglutaryl-CoA reductase)
- NCOA4 (nuclear receptor coactivator 4)
- NDFIP2 (Nedd4 family interacting protein 2)
- HMGCS1 (3-hydroxy-3-methylglutaryl-CoA synthase 1)
- LAPTM4A (lysosomal protein transmembrane 4 alpha)
- FDFT1 (farnesyl-diphosphate farnesyltransferase 1)
- SCD (stearoyl-CoA desaturase)
- ITM2B (integral membrane protein 2B)
- MSMO1 (methylsterol monooxygenase 1)
- FGFBP1 (fibroblast growth factor binding protein 1)
- IDI1 (isopentenyl-diphosphate delta isomerase 1)
- TMEM59 (transmembrane protein 59)
- SQLE (squalene epoxidase)
- TAX1BP1 (Tax1 binding protein 1)
- NBR1 (NBR1 autophagy cargo receptor)
- PCSK9 (proprotein convertase subtilisin/kexin type 9)
- ACSS2 (acyl-CoA synthetase short chain family member 2)
- ITM2C (integral membrane protein 2C)
- SBSN (suprabasin)
- RNF130 (ring finger protein 130)
- TMEM200A (transmembrane protein 200A)
- IFNGR1 (interferon gamma receptor 1)
- KCNK5 (potassium two pore domain channel subfamily K member 5)
- LRP10 (LDL receptor related protein 10)
- FGFR4 (fibroblast growth factor receptor 4)
- LDLR (low density lipoprotein receptor)
- APOE (apolipoprotein E)
- TNFRSF21 (TNF receptor superfamily member 21)
- TNFRSF10B (TNF receptor superfamily member 10b)
- RNF149 (ring finger protein 149)
- LSS (lanosterol synthase)
- F2RL1 (F2R like trypsin receptor 1)
- PSAP (prosaposin)
- SQSTM1 (sequestosome 1)
- MVK (mevalonate kinase)
- MAP1LC3B2 (microtubule associated protein 1 light chain 3 beta 2)
- DHCR7 (7-dehydrocholesterol reductase)
- HSD17B7 (hydroxysteroid 17-beta dehydrogenase 7)
- IL6ST (interleukin 6 cytokine family signal transducer)
- CYP51A1 (cytochrome P450 family 51 subfamily A member 1)
- CDKN1C (cyclin dependent kinase inhibitor 1C)
- RNF13 (ring finger protein 13)
- ACAT2 (acetyl-CoA acetyltransferase 2)
- TMEM248 (transmembrane protein 248)
- CALCOCO2 (calcium binding and coiled-coil domain 2)
- LPIN1 (lipin 1)
- FDPS (farnesyl diphosphate synthase)
- HGFAC (HGF activator)
- MYRF (myelin regulatory factor)
- ALDOC (aldolase, fructose-bisphosphate C)
- MVD (mevalonate diphosphate decarboxylase)
- ERG28 (ergosterol biosynthesis 28 homolog)
- NEU1 (neuraminidase 1)
- NR4A2 (nuclear receptor subfamily 4 group A member 2)
- SLC38A2 (solute carrier family 38 member 2)
- PRF1 (perforin 1)
- UST (uronyl 2-sulfotransferase)
- TSPAN3 (tetraspanin 3)
- SPINT2 (serine peptidase inhibitor, Kunitz type 2)
- SDCBP (syndecan binding protein)
- OSMR (oncostatin M receptor)
- HMOX1 (heme oxygenase 1)
- ACVR2A (activin A receptor type 2A)
- FADS1 (fatty acid desaturase 1)
- PTPRS (protein tyrosine phosphatase receptor type S)
- SGCE (sarcoglycan epsilon)
- SLC16A6 (solute carrier family 16 member 6)
- B4GALT5 (beta-1,4-galactosyltransferase 5)
- AREG (amphiregulin)
- TNFRSF10D (TNF receptor superfamily member 10d)
- APLP2 (amyloid beta precursor like protein 2)
- SCNN1A (sodium channel epithelial 1 subunit alpha)
- DHCR24 (24-dehydrocholesterol reductase)
- HIF1A (hypoxia inducible factor 1 subunit alpha)
- MFGE8 (milk fat globule EGF and factor V/VIII domain containing)
- TM7SF2 (transmembrane 7 superfamily member 2)
- MCL1 (MCL1 apoptosis regulator, BCL2 family member)
- TMEM185B (transmembrane protein 185B)
- SC5D (sterol-C5-desaturase)
- TMEM135 (transmembrane protein 135)
- CASP10 (caspase 10)
- SGMS2 (sphingomyelin synthase 2)
- PDE9A (phosphodiesterase 9A)
- KCNN4 (potassium calcium-activated channel subfamily N member 4)
- SERINC1 (serine incorporator 1)
- BMPR1A (bone morphogenetic protein receptor type 1A)
- NSDHL (NAD(P) dependent 3-beta-hydroxysteroid dehydrogenase NSDHL)
- MICA (MHC class I polypeptide-related sequence A)
- DCHS1 (dachsous cadherin-related 1)
- LYPD3 (LY6/PLAUR domain containing 3)
- HRH1 (histamine receptor H1)
- JAG1 (jagged canonical Notch ligand 1)
- PFKFB4 (6-phosphofructo-2-kinase/fructose-2,6-biphosphatase 4)
- PPP1R15A (protein phosphatase 1 regulatory subunit 15A)
- DDR1 (discoidin domain receptor tyrosine kinase 1)
- NPDC1 (neural proliferation, differentiation and control 1)
- PRXL2A (peroxiredoxin like 2A)
- ABCB1 (ATP binding cassette subfamily B member 1)

Low expression (99):
- ASTE1 (asteroid structure-specific endonuclease 1)
- ASAH1 (N-acylsphingosine amidohydrolase 1)
- TLL2 (tolloid like 2)
- PMF1 (polyamine modulated factor 1)
- CLN5 (CLN5 lysosomal BMP synthase)
- RND3 (Rho family GTPase 3)
- ANKRD39 (ankyrin repeat domain 39)
- ZNF12 (zinc finger protein 12)
- PCLO (piccolo presynaptic cytomatrix protein)
- NDUFAF6 (NADH:ubiquinone oxidoreductase complex assembly factor 6)
- BCL2L12 (BCL2 like 12)
- SPAG5 (sperm associated antigen 5)
- SETD9 (SET domain containing 9)
- DKK1 (dickkopf Wnt signaling pathway inhibitor 1)
- BOD1 (biorientation of chromosomes in cell division 1)
- CDCA4 (cell division cycle associated 4)
- CEBPA (CCAAT enhancer binding protein alpha)
- COQ7 (coenzyme Q7, hydroxylase)
- YPEL5 (yippee like 5)
- ATP9B (ATPase phospholipid transporting 9B)
- UBE2L6 (ubiquitin conjugating enzyme E2 L6)
- ITGB5 (integrin subunit beta 5)
- ENO1 (enolase 1)
- ABCA3 (ATP binding cassette subfamily A member 3)
- DONSON (DNA replication fork stabilization factor DONSON)
- SET (SET nuclear proto-oncogene)
- HAUS7 (HAUS augmin like complex subunit 7)
- HSBP1 (heat shock factor binding protein 1)
- ARSK (arylsulfatase family member K)
- PDSS1 (decaprenyl diphosphate synthase subunit 1)
- ISCA2 (iron-sulfur cluster assembly 2)
- ASPM (assembly factor for spindle microtubules)
- SIVA1 (SIVA1 apoptosis inducing factor)
- C12orf57 (chromosome 12 open reading frame 57)
- COX10 (cytochrome c oxidase assembly factor heme A:farnesyltransferase COX10)
- FOXRED2 (FAD dependent oxidoreductase domain containing 2)
- CCN1 (cellular communication network factor 1)
- THAP9 (THAP domain containing 9)
- MIEN1 (migration and invasion enhancer 1)
- ANTKMT (adenine nucleotide translocase lysine methyltransferase)
- MALSU1 (mitochondrial assembly of ribosomal large subunit 1)
- ATP5F1D (ATP synthase F1 subunit delta)
- FANCG (FA complementation group G)
- ZMYND19 (zinc finger MYND-type containing 19)
- NUDT18 (nudix hydrolase 18)
- ZNF57 (zinc finger protein 57)
- CMC4 (C-X9-C motif containing 4)
- HYCC2 (hyccin PI4KA lipid kinase complex subunit 2)
- ANAPC16 (anaphase promoting complex subunit 16)
- TOP2A (DNA topoisomerase II alpha)
- MTRF1L (mitochondrial translation release factor 1 like)
- TOR1AIP2 (torsin 1A interacting protein 2)
- RAD51 (RAD51 recombinase)
- COA4 (cytochrome c oxidase assembly factor 4 homolog)
- HSCB (HscB mitochondrial iron-sulfur cluster cochaperone)
- UPRT (uracil phosphoribosyltransferase homolog)
- RNASEH2C (ribonuclease H2 subunit C)
- NAAA (N-acylethanolamine acid amidase)
- CBY1 (chibby 1, beta catenin antagonist)
- EPDR1 (ependymin related 1)
- CKS2 (CDC28 protein kinase regulatory subunit 2)
- SON (SON DNA and RNA binding protein)
- CEP72 (centrosomal protein 72)
- MORC4 (MORC family CW-type zinc finger 4)
- MCOLN3 (mucolipin TRP cation channel 3)
- LCMT1 (leucine carboxyl methyltransferase 1)
- TRMT112 (tRNA methyltransferase activator subunit 11-2)
- KNSTRN (kinetochore localized astrin (SPAG5) binding protein)
- MRM2 (mitochondrial rRNA methyltransferase 2)
- CCNB1 (cyclin B1)
- USP22 (ubiquitin specific peptidase 22)
- NUDT8 (nudix hydrolase 8)
- CHTF8 (chromosome transmission fidelity factor 8)
- E2F7 (E2F transcription factor 7)
- F3 (coagulation factor III, tissue factor)
- ACAD10 (acyl-CoA dehydrogenase family member 10)
- BID (BH3 interacting domain death agonist)
- RASSF5 (Ras association domain family member 5)
- ITGB3BP (integrin subunit beta 3 binding protein)
- MEST (mesoderm specific transcript)
- ADM (adrenomedullin)
- SYTL2 (synaptotagmin like 2)
- TOP1MT (DNA topoisomerase I mitochondrial)
- ZSCAN25 (zinc finger and SCAN domain containing 25)
- NDUFAF3 (NADH:ubiquinone oxidoreductase complex assembly factor 3)
- CDK6 (cyclin dependent kinase 6)
- TYMS (thymidylate synthetase)
- DESI1 (desumoylating isopeptidase 1)
- CDC20 (cell division cycle 20)
- USPL1 (ubiquitin specific peptidase like 1)
- GALNT5 (polypeptide N-acetylgalactosaminyltransferase 5)
- LPCAT2 (lysophosphatidylcholine acyltransferase 2)
- DNAAF2 (dynein axonemal assembly factor 2)
- NEK2 (NIMA related kinase 2)
- RCHY1 (ring finger and CHY zinc finger domain containing 1)
- NDRG2 (NDRG family member 2)
- SYTL3 (synaptotagmin like 3)
- ZCCHC10 (zinc finger CCHC-type containing 10)
- ATPAF1 (ATP synthase mitochondrial F1 complex assembly factor 1)

Gene list: Thiothixene
Link: https://pubchem.ncbi.nlm.nih.gov/compound/941651
